Organism: Homo sapiens
Source: Enrichr library RNAseq Automatic GEO Signatures Human
Set type: genes differentially expressed between conditions of a GEO RNA-seq study

Up-regulated or higher (250):
ABCA7, ABCD4, AC009299.4, AC024560.3, ADAMTS10, ADAMTS13, AGAP4, AGAP9, AHSA2P, AKT2, ALB, ANKRD36, ANKRD36B, ANO9, AP000347.2, ARHGEF12, ATG16L2, ATP8B2, ATXN7L3B, B4GALNT4, BDP1, BLOC1S6, BMAL2, BMS1P1, C5orf24,
C6orf62, CACUL1, CARMIL3, CCDC150, CCDC78, CCNL2, CEP350, CFAP54, CGGBP1, CHAD, CHKB, CHKB-CPT1B, CLUHP3, CMTM4, CMYA5, CORO6, CPT1B, CREBZF, CSAD, CTD-3088G3.8, CYP2D8P, CYSLTR1, DNAJC5G, DST, EFCAB8,
EFEMP2, EFHC1, ELK4, EME2, EXOC5, FAM156A, FAM157A, FAM227A, FASTK, FBXO9, FBXW2, FKBP11, FRS2, FTCD, GABBR1, GIGYF1, GNB3, GOLGA8A, GOLGA8B, GOLGA8K, GRK3, GSDMB, GSTM3P1, GTF2IP20, HAL,
HERC2P2, HERC2P3, HPS4, HSF4, HSPA1A, INTU, JMJD7-PLA2G4B, KCNAB3, KIAA0232, KIAA1328, KLHL17, KMT2C, L3MBTL1, LAMA5, LAT, LENG8, LINC02210, LMNTD2, LRP1, LRP2BP, LTB4R2, MAMDC4, MAST2, MED13, MIGA2,
MPV17L, MSH5, MSH5-SAPCD1, MST1, MST1L, MST1P2, MUC20P1, MYL5, NADK, NAIP, NAPSA, NBPF14, NBPF19, NBPF26, NBPF3, NBPF8, NBPF9, NEDD8-MDP1, NEIL1, NF1, NIN, NOXA1, NPIPA1, NPIPB3, NPIPB4,
NSUN5P1, ONECUT2, PCED1A, PCGF3, PCSK7, PDXDC2P, PFN1P2, PGGHG, PI4KAP1, PI4KAP2, PILRB, PKD1, PKD1P1, PKD1P5, PKD1P6, PLAGL1, PLEKHM1P1, PLXNB1, PLXNB3, PPP1R12B, PPP1R9A, PPP2R3B, PRICKLE4, PROX2, PRRT2,
PRSS30P, PRSS53, PURB, RAB31, RABL2B, RBSN, RC3H2, REC8, REV3L, RGL4, RHBDL1, RHPN1, RP11-100G15.7, RP11-1023L17.1, RP11-1212A22.1, RP11-1223D19.2, RP11-124L9.2, RP11-176H8.1, RP11-206L10.2, RP11-231C14.4, RP11-235E17.2, RP11-274B21.2, RP11-419C5.2, RP11-458D21.5, RP11-488L18.4,
RP11-536C10.3, RP11-619A10.1, RP11-726G1.1, RP11-762H8.2, RP13-582O9.6, RP4-800G7.2, RP5-875O13.7, RP5-937E21.8, RP5-966M1.6, RPL3P4, RRP7BP, RSKR, SACS, SDHAP1, SDHAP2, SEC22C, SEC31B, SENP3, SGSM2, SLC16A8, SLC25A27, SLC25A36, SLC25A37, SLC25A51, SLC26A1,
SLC4A3, SLC9A3, SMG1P1, SMG5, SOCS4, SPACA6, SPATA20, SPDYE5, SPTBN1, SRGAP2D, ST6GALNAC6, STAG3, STAG3L3, STAG3L5P, STARD9, STAT5B, STK36, STX16, STX16-NPEPL1, SZT2, TAOK1, TEN1-CDK3, TIA1, TMEM94, TP53INP1,
TPM3P9, TRAF3, TRAK2, TRIM66, TRIM73, TTC3, TTLL3, TTN, TUBGCP6, TULP4, UBAP1L, UBP1, UCN2, UHMK1, ULK2, VPS13A, WASH5P, WDR27, ZBED6, ZBTB37, ZNF37BP, ZNF652, ZNF76, ZNF767P, ZRSR2P1

Down-regulated or lower (250):
AC110615.1, ACAT2, ACTR6, ADH5, AIMP2, AIP, ANXA7, AP1M2, APEX2, APOBEC3B, APOE, ARF5, ARL2, ASMTL, ATP5PD, ATP6AP1, ATP6AP2, ATP6V0B, BCAT2, BCKDHA, BSG, BYSL, C1GALT1C1, CBX8, CD151,
CD63, CD74, CD9, CH17-264B6.3, CKMT1A, CKMT1B, CLIC3, CORO1B, CPE, CPVL, CRYL1, CSTF2, CTD-2369P2.12, CTSC, CYP2S1, DCAF13, DDX49, DDX52, DDX56, DEGS1, DHCR7, DHRS7, DIABLO, DNASE2, DPF2,
DPH6, DRG1, DUSP11, DYNC1LI1, ECH1, ECM1, EHD1, EHD2, EIF2B2, EIF3I, ELOB, EMC2, EPCAM, ETFB, EXOSC7, F10, FAM162A, FARSA, FIP1L1, FUCA2, GALE, GLOD4, GLRX2, GNPDA1, GPKOW,
GSN, HADHB, HEXA, HLA-A, HLA-B, HLA-C, HLA-DPB1, HLA-DRB3, HMGCL, HSD17B11, IDH3B, IDH3G, IER5, IFI30, ILF2, IMMT, ITGB1P1, KAT5, KRT19P1, KRT8P15, KRT8P5, KRTCAP2, KYAT3, LENG1, LGALS3,
LHPP, LMAN2, LOC102724594, LRPAP1, LRRC41, MAGED1, MAIP1, MCAT, MDH1, MDH2, MED19, MED27, MED6, MESD, MFGE8, MGST3, MICOS13, MPI, MRM3, MRPL15, MRPL17, MRPL19, MRPL2, MRPL22, MRPL28,
MRPL32, MRPL39, MRPL40, MRPL44, MRPL46, MRPL58, MRPS18A, MRPS18B, MRPS22, MRPS23, MRPS9, MSN, MTX1, MYG1, NAA20, NAE1, NDUFA12, NDUFA9, NDUFAF3, NDUFB11, NDUFB8, NDUFS3, NDUFS8, NELFA, NFS1,
NFYC, NOC4L, NOL11, NSUN5, NUDCD1, OASL, PCCB, PCMT1, PDHB, PDHX, PELP1, PIAS4, PIGT, PIGU, PLAUR, PLIN3, PNP, PPA2, PPIC, PPIL4, PPP2R1A, PPP6C, PRSS8, PSMB1, PSMB4,
PSMB5, PSMB6, PSMB7, PSMC4, PSMD10, PSMD4, PSMD8, PSME1, PSME2, PTGR1, PUF60, RAB8A, RAE1, RASL11A, RNF149, RNH1, RP11-234B24.6, RP11-665C16.9, RPAP3, RPUSD3, RRAGA, RRP1, RSU1, RTCB, RUVBL1,
SCO1, SCPEP1, SDE2, SDHB, SEPTIN7, SERPINB5, SGCE, SLC1A5, SLC2A1, SMG8, SMYD3, SNRPB2, SNRPC, SNW1, SPINT1, SRP14, SRP54, STXBP2, SUCLA2, SUCLG1, SUCLG2, SUGCT, SURF6, TAGLN2, TBCB,
TBCC, TERF2IP, TIMM50, TIMP1, TMED1, TMED9, TMEM161A, TMEM179B, TMEM35B, TRAPPC4, TRIP6, TSPAN13, TUT1, UMPS, UQCRC1, UQCRFS1, USP11, UTP11, UTP18, WBP2, WDR74, YARS2, YJU2, ZBTB9, ZNF574

Gene list: Multi-Parameter Coordination Major Mechanisms GSE111222 1
Study: GSE111222
